Organism: Homo sapiens
Source: Harmonizome dataset Tahoe Therapeutics Tahoe 100M Perturbation Atlas
Set type: drug perturbation
Association: gene-drug perturbation associations by differential expression of gene following drug perturbation
Measurement: gene expression by RNA-seq

Increased expression (100):
FTH1, ERBB2, ADARB1, HSP90AB1, EEF2, SERPINA3, NDRG1, VEGFA, RPS6KA3, HIVEP2, HUWE1, HSPA8, ITGA3, CEMIP, UNC13B, HSP90B1, SMAD3, FNDC3A, EXT1, GPRC5A, P4HB, GBE1, NFKB1, ANKRD12, PCBP2,
RAB22A, SPTAN1, TRIO, FBXL20, CLTC, NFKBIA, FAM13A, P4HA1, RAB7A, DUSP16, PPP1R15A, SRCIN1, EGFR, GRB10, FNDC3B, TSC22D2, FLNA, ATP2B1, CSNK1A1, TXNRD1, TMEM165, LDHA, PPP1R9B, ZSWIM6, ESYT2,
BNIP3L, LIMCH1, TBC1D9, SMG1, MBNL2, CCNL1, STX16, CYFIP1, EZR, ARIH1, APLP2, DSPP, NFKBIZ, RAD23B, ATXN1, NRIP1, BCL9L, KDM2A, YAP1, LRRC59, EEF1A1, KDM6A, EIF4G1, FAM219A, VIPR2,
FAM168A, MUC6, RPL3, PRRC2A, HELZ, FGB, CXCL8, EIF4H, AFF1, FHIP1A, KDM7A, CD24, TPM3, ERO1A, BIRC3, PLEC, BRD2, CNOT1, ABTB2, HOOK2, YWHAG, RB1CC1, ADAM17, SOD2, ZHX2

Decreased expression (100):
ZMYND8 RPL19 ACACA YWHAB PTMA RPL23 CATSPERB CDK12 ACSS2 RARRES1 SCD CALM1 RPL35A TPT1 ASPH TRPS1 IFI6 THSD4 ACTG1 DNAH14 CCND1 MYL12A CEP250 TMSB10 IL1RAPL2
TMSB4X FDPS INPP4B TTC6 NAALADL2 TRPC4AP RPS29 RESF1 RPS3 RPS24 STAU1 BZW1 PBX1 PITPNC1 GMDS RPL12 RIMS2 PARD3 RPS8 HMGCS1 ARID5B CLIP1 MACC1 NEDD4L HLA-B
ARID4B GDPD1 ZBTB20 HNRNPU MACF1 MDK SOX4 ARL6IP1 GNAS TENM4 CD164 PTK2 SYNE2 RPL34 MIPOL1 TPM4 RPL31 TANC2 DDX5 IFITM3 DPYD TMC5 TBL1XR1 IFIH1 CEACAM6
SPIDR MYL12B LMNA B2M RPS16 RPL37A CYP1B1 TMEM41B MLLT6 RPL9 AHNAK MAP4 PTPN13 DST CHCHD2 ACSL3 RPL7A PSMB3 PSME2 LASP1 RPS6 RPS27A CAP1 RPL38 HLA-C

Set: ERK5-IN-2_BT-474
ERK5-IN-2 perturbation in BT-474 cell line (Tahoe Therapeutics)
